Organism: Homo sapiens
Source: Harmonizome dataset Tahoe Therapeutics Tahoe 100M Perturbation Atlas
Set type: drug perturbation
Association: gene-drug perturbation associations by differential expression of gene following drug perturbation
Measurement: gene expression by RNA-seq

Increased expression (100):
- LGR5 (leucine rich repeat containing G protein-coupled receptor 5)
- TLE4 (TLE family member 4, transcriptional corepressor)
- LPIN1 (lipin 1)
- DST (dystonin)
- BPTF (bromodomain PHD finger transcription factor)
- MBNL1 (muscleblind like splicing regulator 1)
- DSCAM (DS cell adhesion molecule)
- PCDH9 (protocadherin 9)
- HMBOX1 (homeobox containing 1)
- SOS1 (SOS Ras/Rac guanine nucleotide exchange factor 1)
- TRIB2 (tribbles pseudokinase 2)
- ITPRID2 (ITPR interacting domain containing 2)
- ZSWIM6 (zinc finger SWIM-type containing 6)
- RUNX1T1 (RUNX1 partner transcriptional co-repressor 1)
- MBD5 (methyl-CpG binding domain protein 5)
- SYT1 (synaptotagmin 1)
- ANGPT1 (angiopoietin 1)
- HSPA8 (heat shock protein family A (Hsp70) member 8)
- ENAH (ENAH actin regulator)
- PRKCA (protein kinase C alpha)
- PDE4D (phosphodiesterase 4D)
- GNG2 (G protein subunit gamma 2)
- ZNF292 (zinc finger protein 292)
- DYNC1H1 (dynein cytoplasmic 1 heavy chain 1)
- SCN9A (sodium voltage-gated channel alpha subunit 9)
- ATP2B1 (ATPase plasma membrane Ca2+ transporting 1)
- MBNL2 (muscleblind like splicing regulator 2)
- TBL1XR1 (TBL1X/Y related 1)
- TPST1 (tyrosylprotein sulfotransferase 1)
- AUTS2 (activator of transcription and developmental regulator AUTS2)
- TMTC2 (transmembrane O-mannosyltransferase targeting cadherins 2)
- TIMP2 (TIMP metallopeptidase inhibitor 2)
- DISP1 (dispatched RND transporter family member 1)
- PTPN13 (protein tyrosine phosphatase non-receptor type 13)
- NCOR2 (nuclear receptor corepressor 2)
- BIRC6 (baculoviral IAP repeat containing 6)
- CDK19 (cyclin dependent kinase 19)
- ANKRD28 (ankyrin repeat domain 28)
- USP9Y (ubiquitin specific peptidase 9 Y-linked)
- MAP2K6 (mitogen-activated protein kinase kinase 6)
- TNRC6C (trinucleotide repeat containing adaptor 6C)
- AOPEP (aminopeptidase O (putative))
- KCTD3 (potassium channel tetramerization domain containing 3)
- OGA (O-GlcNAcase)
- ZMYM2 (zinc finger MYM-type containing 2)
- NRIP1 (nuclear receptor interacting protein 1)
- BAZ2B (bromodomain adjacent to zinc finger domain 2B)
- ZFC3H1 (zinc finger C3H1-type containing)
- ANK2 (ankyrin 2)
- SLMAP (sarcolemma associated protein)
- CACNA2D1 (calcium voltage-gated channel auxiliary subunit alpha2delta 1)
- MAN1A1 (mannosidase alpha class 1A member 1)
- PPP1R12A (protein phosphatase 1 regulatory subunit 12A)
- JARID2 (jumonji and AT-rich interaction domain containing 2)
- PABPC1 (poly(A) binding protein cytoplasmic 1)
- ERC2 (ELKS/RAB6-interacting/CAST family member 2)
- GLCCI1 (glucocorticoid induced 1)
- PPP2R5E (protein phosphatase 2 regulatory subunit B'epsilon)
- PEAK1 (pseudopodium enriched atypical kinase 1)
- MRTFA (myocardin related transcription factor A)
- PCDH7 (protocadherin 7)
- AP2B1 (adaptor related protein complex 2 subunit beta 1)
- STRN3 (striatin 3)
- TBX2 (T-box transcription factor 2)
- PCM1 (pericentriolar material 1)
- AEBP2 (AE binding protein 2)
- TNRC6B (trinucleotide repeat containing adaptor 6B)
- MAP3K1 (mitogen-activated protein kinase kinase kinase 1)
- ARHGAP5 (Rho GTPase activating protein 5)
- SBNO1 (strawberry notch homolog 1)
- KANSL1 (KAT8 regulatory NSL complex subunit 1)
- SYNPO2 (synaptopodin 2)
- RPS8 (ribosomal protein S8)
- SENP6 (SUMO specific peptidase 6)
- PRKD1 (protein kinase D1)
- PPFIBP1 (PPFIB scaffold protein 1)
- ANKRD17 (ankyrin repeat domain 17)
- ATOSA (atos homolog A)
- FHL2 (four and a half LIM domains 2)
- ADGRL2 (adhesion G protein-coupled receptor L2)
- CTNND1 (catenin delta 1)
- EXOC6B (exocyst complex component 6B)
- NCAM2 (neural cell adhesion molecule 2)
- ZNF644 (zinc finger protein 644)
- FBXL20 (F-box and leucine rich repeat protein 20)
- RET (ret proto-oncogene)
- RORA (RAR related orphan receptor A)
- ARID5B (AT-rich interaction domain 5B)
- WDFY3 (WD repeat and FYVE domain containing 3)
- HIBCH (3-hydroxyisobutyryl-CoA hydrolase)
- JMJD1C (jumonji domain containing 1C)
- ERC1 (ELKS/RAB6-interacting/CAST family member 1)
- ETV6 (ETS variant transcription factor 6)
- RPL30 (ribosomal protein L30)
- SCFD1 (sec1 family domain containing 1)
- LRRFIP2 (LRR binding FLII interacting protein 2)
- MEIS2 (Meis homeobox 2)
- WWTR1 (WW domain containing transcription regulator 1)
- PDE3A (phosphodiesterase 3A)
- ZFHX4 (zinc finger homeobox 4)

Decreased expression (100):
NRG1, AKAP12, NALF1, IGF2, HSP90B1, EXT1, LSAMP, PTMA, P4HB, IGFBP3, NDRG1, RBMS3, FNDC3B, PLAT, MEF2A, VIM, PALM2AKAP2, MSI2, THSD4, DDX1, COL1A1, P4HA1, GBE1, RPTOR, SERPINE1,
IER3, PDIA3, ANTXR1, CEMIP, FN1, EPAS1, MX2, MAPK10, COL4A5, HSPA5, CDH13, NUCKS1, COPA, B2M, RPL35A, NCOA7, NREP, FLT1, STC1, SP100, CENPF, MAML2, BCAT1, TOP2A, TMSB10,
GAPDH, CUX1, HIP1, H3-3B, PRRC2C, KPNB1, CCDC91, WDR45B, ZBTB20, NFKB1, ZNF638, FAM13A, RBPJ, HNRNPU, COL4A2, NPAS2, ST6GALNAC3, HILPDA, IGFBP5, BCAS3, CALR, MARCKS, HSPA9, GOLGA4, MCL1,
RIGI, SLC39A11, RNF213, CANX, FTL, FHIT, ARF4, AFF3, DLG1, SOX4, MTHFD1L, LRP1B, NFIB, ARHGAP32, GREM2, B3GALT1, CDH10, ACTG1, TPR, LIMCH1, RPLP1, CALD1, KIF26A, ADM, TPM4

Set: Ipatasertib_CHP-212
Ipatasertib perturbation in CHP-212 cell line (Tahoe Therapeutics)
